Gene list: CPC006 RMUGS 6H-su11652-10.0
Species: Homo sapiens
Database: Enrichr library LINCS L1000 Chem Pert
Set type: genes differentially expressed after treatment with a drug or compound
Resource: https://clue.io/

Up-regulated or higher (72):
GUF1, PRPSAP2, FERMT2, DTNA, GYPA, ATP11A, APOOL, NABP1, ZWINT, ARHGAP33, RAD50, EN1, NPM1, ARHGAP19, CDC42EP4, ZXDC, HNF4G, AHR, HAVCR1, AQP7, FOXC2, HUNK, HUS1, ITGA2B, GRM5,
CCND2, DLEC1, AASS, GTF3C2, ARL8B, SYK, RER1, ACAD8, ARHGAP22, ITGB1BP1, FAM149B1, ZWILCH, AGO2, AMDHD2, ETF1, COMMD8, ATP2B1, NPRL3, COPZ1, PIGF, LAP3, ZNF493, RTN3, UTP14A, CLEC10A,
ARHGAP35, FZD3, ZNF586, NRP1, ETV2, PRKX, CD44, AQP1, ZXDB, ABCC5, JPT2, CACNA1I, TCP10L3, TAF1A, DDX31, STK38, ALG12, ARID5B, CDC40, APOE, COL4A3, KCND3

Down-regulated or lower (26):
AK2 LINC00574 CYB561D2 RUVBL1 AP3S2 STK10 B4GALT7 GORASP2 PUM2 ELF5 RPP38 GNPDA1 CLN5 SPAG7 GSTZ1 EDA CBX3 FANCI BCAR3 ARIH2 ATXN7L1 CXCL13 DAXX STAT5B BLK
APEH
